Gene list: LJP008 HA1E 24H-entinostat-0.04
Species: Homo sapiens
Database: Enrichr library LINCS L1000 Chem Pert
Set type: genes differentially expressed after treatment with a drug or compound
Resource: https://clue.io/

Up-regulated or higher (43):
ABCG1 ADORA2B AXL CAV1 CLEC2B CTSH CXCL1 CXCL8 DDIT4 DFFA DNAJB6 EIF4B ENO2 FCGBP GALNT6 GSDME HERPUD1 HLA-DQA1 HSP90B1 IER3 IGF2BP3 KCNMA1 KLF4 LGMN MTUS1
NEDD4L OXA1L PEG10 PLTP PMAIP1 PSPH RGCC RPS21 SELENBP1 SGCE SH3BGRL SLC35G2 SLC6A8 UBE3C VDAC1 WAC YBX3 ZNF274

Down-regulated or lower (41):
- DCN (decorin)
- ELN (elastin)
- ADI1 (acireductone dioxygenase 1)
- EBNA1BP2 (EBNA1 binding protein 2)
- SUPV3L1 (Suv3 like RNA helicase)
- HOPX (HOP homeobox)
- CYP1B1 (cytochrome P450 family 1 subfamily B member 1)
- GPM6B (glycoprotein M6B)
- ZIC1 (Zic family zinc finger 1)
- FABP7 (fatty acid binding protein 7)
- MYOF (myoferlin)
- CD24 (CD24 molecule)
- PSRC1 (proline and serine rich coiled-coil 1)
- GSTA1 (glutathione S-transferase alpha 1)
- IGFBP2 (insulin like growth factor binding protein 2)
- HLA-DQB1 (major histocompatibility complex, class II, DQ beta 1)
- PUF60 (poly(U) binding splicing factor 60)
- CNDP2 (carnosine dipeptidase 2)
- NPTX2 (neuronal pentraxin 2)
- CCL2 (C-C motif chemokine ligand 2)
- DKK1 (dickkopf Wnt signaling pathway inhibitor 1)
- LGALS3BP (galectin 3 binding protein)
- TARP (TCR gamma alternate reading frame protein)
- EPHA3 (EPH receptor A3)
- TM4SF1 (transmembrane 4 L six family member 1)
- ID4 (inhibitor of DNA binding 4)
- PBX3 (PBX homeobox 3)
- LRRN3 (leucine rich repeat neuronal 3)
- HLA-DQA1 (major histocompatibility complex, class II, DQ alpha 1)
- SERPINB5 (serpin family B member 5)
- FZD7 (frizzled class receptor 7)
- ACSL1 (acyl-CoA synthetase long chain family member 1)
- BAX (BCL2 associated X, apoptosis regulator)
- CLU (clusterin)
- PDLIM1 (PDZ and LIM domain 1)
- CDC45 (cell division cycle 45)
- STAT1 (signal transducer and activator of transcription 1)
- CRYAB (crystallin alpha B)
- MMP7 (matrix metallopeptidase 7)
- CCN3 (cellular communication network factor 3)
- NR2F1 (nuclear receptor subfamily 2 group F member 1)
